# Mitomycin C-1.7 mg/kg in Saline-Rat-Bone marrow-3d

Organism: Rattus norvegicus
Source: Enrichr library DrugMatrix
Set type: genes differentially expressed in rat or human cells and tissues after a compound
Resource: https://ntp.niehs.nih.gov/drugmatrix/

Up-regulated or higher (322):
Tmem158, Pfkl, Zranb3, Mmp2, Dohh, Dhrs1, Tnf, Vps51, Alox5ap, Inhbe, Serpind1, Chrna1, Hmox1, Smox, Ypel4, Abhd14b, Jagn1, Ndufb8, C1qc, Hemgn, Gfra3, Isca2, Ctla2a, Leng9, Musk,
Fhl1, Micu2, Ybx1, F5, Olr1, Nlgn2, Gsta2, Creg1, Prpsap2, Tnfsf12, Fth1, Selenop, Or1e35b, Lgals3, Unc119, Capn9, Spon2, Trak2, Lbr, Prph, Grm7, Ptpn7, Farsb, Map4k3, Per1,
Rrp7a, Nptxr, Ccdc174, Vamp4, Cdc42, Dpf1, Anapc2, Arhgap8, Slc44a4, Banf1, Npy, Slc6a18, Vwf, Mrps11, Foxm1, Nedd4, Lat, Papss1, Rhoc, Dazap1, Exoc3l4, Phospho1, Slc6a11, Kcna2, Hscb,
Nr0b1, Hal, Rnf26, Dpm2, Katnbl1, Mgat1, Oas1k, Setd1a, LOC100910973, Rbm3, Bacc1, Thpol1, Hrk, Arid2, Neu2, Slc7a12, Prr13, Hmgb2, Pts, Dnase1l3, Tmem41a, Adora1, Isg20l1, Sap30bp, Ppm1f,
Pglyrp1, Hpn, Vim, Zfp830, ARD1, Slc25a33, Smco4, Serpina3m, Cish, Chd4, Ceacam9, Abhd8, Tpsb2, Cad, P2rx2, Gorasp1, Popdc2, Pip5k1c, Pcmtd2, Gldc, Cdc25b, Tor1b, Rpl6, Rapsn, Gatad2b,
Kti12, Slc39a4, Cd320, Ltb4r, Sh2b1, Trip12, Ddx27, Lrba, Adam10, Tarbp2, Alpk3, Pklr, Bach1, Cxhxorf38, Glod5, Pabir1, Rmnd5a, Adra1b, Fermt3, Extl3, Serpini2, Slc5a5, Padi3, Stx18, Shmt2,
Vdr, Baat, Hspa5, Trnt1, Map3k12, Clybl, C9h2orf69, Ampd2, LOC641523, Lamtor1, Gss, Pola2, Slpi, Cyp1b1, Lage3, Vamp2, Pla1a, Mrps5, Muc17, Il10ra, Mgst1, Il2rb, Dbndd2, Ucp2, Lyz2,
Jkamp, Ncoa3, Chst10, Slc14a1, Tmem176a, Gstp1, Faap24, Brd2, Foxa3, Deaf1, Dusp2, Vcam1, Slk, Itgb1bp1, Slc4a1, Cyp2c22, Gna15, Prelid1, Cbln2, Nrbp1, Ghdc, Esam, Iqgap3, Aldh1a2, Slc3a1,
Ccr5, Slc14a2, Rabep1, LOC100125365, Aard, Adra1d, Srrm2, Lrrtm1, Mbd3, Emc6, Cndp1, Tp53, Asic3, Tln1, Crmp1, Lgals3bp, Psmd11, Blzf1, LOC120101643, Psmd3, Tpm4, Degs1, Ptprn2, Ctbp1, Pom121,
Stx1b, Tacr1, Septin5, Apoa2, Sert1, Orm1, Mgat3, Rgr, Kmt2b, Dapk1, Rai14, F3, Kcnj5, RT1-Da, Atp1a3, Gpr12, Hmga2, Mcpt1, Numb, Otud3, Echdc2, Fgfr1-ps1, Aanat, Asxl1, Gpha2,
Acta2, Acbd3, Efnb3, Glmp, Grn, Ccng1, Prf1, Gypc, Slc7a7, Src, Apobec1, Scn4a, Ddx24, Pkd2, Nipsnap1, Rdh5, Ibsp, Ptafr, Cma1, Stmp1, Mov10, Map2k5, Cdc42ep3, Capn15, Ppp4r3a,
Alox15, Rpl29, Ddx1, Jun, Mag, Khk, Akap4, Zfp787, Cxcl12, Abtb2, Hfe, C1qb, Fgl2, Prr14, Vipr1, Ptprj, Polr2i, Exosc2, S100b, Gzma, Dusp5, Grik5, Pilrb2l2, Taldo1, Pld2,
Adora3, Adra2b, Slc6a8, Usp2, Gstt3, Irf7, Myo9a, Sars1, Sema6d, Smad5, Or7a38e, Gda, Cotl1, Hrg, Pecr, Fhl2, Mrfap1, Smcp, Pcna, B3gnt7, Pcsk7, Cyp1a1

Down-regulated or lower (278):
Fbxo11, Ankrd10, Mthfd2, Hp, Actl6a, Cd37, Rpl32, Tspan3, Ostf1, Sf3b2, Tmem183a, Pan3, Bst1, Rbis, Sub1, Txnip, Psma4, Eif3h, Rps6, Pkib, Cd74, Prps1, Rbm10, Ybx3, Myh9,
Npm1, Hp1bp3, Tmem256, Rbm39, Ube2b, Srgn, Tubb4b, Serbp1, Atp5f1a, Ints14, Tmed9, Cbfb, Cfl1, Casp2, Il16, Sptbn1, H1f0, Racgap1, Grk2, Tardbp, Cdv3l1, Atp6v1a, Ptpn6, Nme2, Prg2,
Glcci1, S100a4, Calm2, Slc30a9, Macroh2a1, Eef2, Tprg1l, Memo1, Eif5, Ldha, Arhgap11a, Cdk1, Cops4, Rps20, Ldhal1, Mkrn1, Prdx2, Plac8, Xpo7, Rps17, Srsf5, Gpbp1, Arhgdib, Rps3a, Rpsa,
Git2, Cstb, Urod, Kel, Gmfg, Fech, Vdac3, Mier1, Tmed7, Mki67, Cdk11bl1, Stt3b, Kmt5a, H2ax, Cr1l, Snrpb, Gripap1, Snx5, Ahcy, Rack1, Skap2, Hopx, Syvn1, Cnot8, Sparc,
B3GNT1, Atp6ap2, Rpl23, Uqcrh, Ppp1cb, Dhrs11, Ap1s2, Smap2, Pgk1, Atp6v0b, Glul, Pdia3, Trappc13, Ltap1, Spcs3, Rassf5, Son, Rnf10, Eef1b2, Haus4, Pnrc1, Wdr1, Cdc50a, Pgam1, Uhrf2,
Tnfsf13, Arrb2, Emc10, Rps11, Gpsm3, Ccni, Pacc1, Zfand6, Polr2g, Fem1b, Rsad2, Ube2j2, Commd8, Fundc1, Ip6k1, Furin, Ndufa3, Hmgn1, Lcn2, Tubb5, Rps15, Tbce, Emb, Sec11a, Psma5,
Cd53, Hspe1, Arhgap45, Arhgef18, Nup210, Dnajc9, Nkg7, Tyrobp, Anp32e, Calm3, Cxxc5, Akap17a, Btg2, Xpo1, Clk3, Fcnb, Uba2, Bnip3l, Gusb, Zfp36l2, Lyl1, Anxa1, Tagln2, Ssr2, Mpnd,
RGD1564906, Tmem50a, Selenof, Ndufa5, Rps8, Tor1aip1, Lsm5, Diaph1, Ap2m1, Cnppd1, Arl2bp, Top1, Igfbp5, Tfrc, Hmgn3, Arl8b, Atp5mc3, Hbs1l, Psma6, Lsm14a, Tmcc2, Rere, Tcp1, Kdelr2, Psmc2,
Rpl10, Rbbp7, Psmb3, Cggbp1, Txn1, Nfe2, Rps10, Cdkn2c, Snrnp27, Cox7a2l, LOC366772, Ddx54, Sdcbp, Bpgm, Arl5c, Eif4e, Pcbp1, Arf4, Ywhah, Wbp2, Rnaset2, Tuba1b, Unc93b1, Vdac2, Ubl3,
Ankrd13c, Hnrnpm, Cib1, Sirt7, Phb2, Hck, Dennd5a, RGD1561181, Gle1, Rab24, Snw1, Rnpep, C1qbp, Mknk1, Tpt1, Ca2, Cnot10, Cnp, Stmn1, Cdipt, Chmp5, Itpa, Lsp1, Col1a1, Stk10,
Hnrnpk, Clns1a, Btf3, Trim27, HIAT1, Fbxo7, Zfp36l1, Tmem263, Use1, Mrpl28, Msl2, Ndel1, Selenow, Hmgb1, Rnps1, Notch2, Atp5f1c, LOC685548, Alas2, Tsc22d4, Pik3cd, Gbe1, Dnpep, Thada, Snrpel1,
Lig4, Kat2b, Mmp14
